# YBX1 (DataSet_01_255)

Organism: Homo sapiens
Source: KnockTF
Method: differential expression after knockdown or knockout of a transcription factor or cofactor; direction is not given

Most changed genes, in the source's order (500):
MMP1, KRT81, CEMIP, TAGLN, TNFSF10, PLAAT4, IL11, LRP3, SPINK4, KISS1, CFB, VCAM1, SORCS2, RARRES2, IRX5, LRIG1, TRIML2, SOX4, LTB, CYP24A1, MX1, CX3CL1, RASD1, TBXAS1, MOCOS,
RNF144A, DNAH2, OLFML2A, LCN2, DAAM1, MYO5C, AIF1L, ADAMTS9, RBPMS2, NTN4, CEBPD, PELI2, ACKR3, P2RX6, AKR1C3, IL32, LCP1, ANGPTL4, TMEM171, RGS4, VASN, HLA-DMB, ABCA1, TMEM163, TMPRSS2,
ANXA8, ALDH3A1, NTF3, LOX, CLIC6, CACNA2D4, MGMT, ZNF185, HCP5, HMGB3, CXADR, TH, YBX1, SERINC2, ESAM, CA9, FOXA2, TFPI2, AKR1C4, PDE7B, GALNT12, FNDC4, IL13RA2, APBB1IP, LRATD2,
FOXO4, HCLS1, HLA-B, LOXL4, CCDC3, RBM47, HKDC1, PCDH7, GBP4, LPAR1, PKP2, SIPA1L2, SUMF1, ADORA2A, DUSP1, SPDEF, DUSP10, NDP, ITGB2, RHOQ, ATP9B, CTSH, HLA-DPA1, SRGN, CST7,
LAGE3, GSN, VPS4B, MERTK, LY6E, ZNF175, KRT86, ME2, ARHGDIB, ADCY3, ACSS1, RAP1GAP, WWC3, ARHGEF5, FAM133A, MED14, F2RL1, PEAR1, RNF144B, NNMT, RAB3IL1, SOD2, RASD2, CPE, ICOSLG,
KIAA1217, PLCE1, CXCL8, LRRC26, LMCD1, FAM32A, TNFRSF1B, FBXO32, SFTA1P, SERPINB1, RPPH1, TFF2, RNASET2, CPA4, AGR2, ST6GAL1, SLC47A1, PIR, CPD, ODZ3, MBP, SNORA70, IFNGR2, KHDRBS3, PANX2,
FUT8, TOGARAM2, LIPG, CD14, SLC66A3, ASB9, ALDH1A3, IFIT1, CASK, AKR1B1, ALOX5AP, YPEL5, RAB30, AXIN2, TTYH3, GBP2, RPH3AL, FABP5, MYL9, HMOX2, S100P, PABPC4L, CTSV, KRT7, CPNE3,
IER3IP1, NUP210, TRPM4, PLAT, PAPPA, DGCR5, SEMA4F, SLC25A15, LYRM1, TXNRD1, CPT1C, GFPT2, DOCK10, GALNT14, MVB12B, EGR1, ACTG2, ICAM1, NEDD9, IDS, C2CD5, CDKN1C, CDH11, MUC1, SCG2,
PMEPA1, PIK3C3, BCKDHA, ALOX5, PAK6, IL1A, COLGALT2, TBC1D8, CFLAR, ANOS1, HS3ST1, CASTOR3P, RTKN, CD99L2, TMEM156, PROM2, C1QTNF1, IFIH1, FLRT2, LMO2, NCK2, RBM24, ATP5MC2, SLC2A12, GLIPR1,
SOCS1, H1-2, PCYOX1, DENND2D, CDS1, FHL1, MAP7D3, PSD, PRNP, ENPP4, TGM2, CADM1, AFAP1, ARHGEF3, EIF2S3, DDR1, NMB, SAA1, MYH10, CABLES1, TCN1, CDCA3, FSTL1, MTMR11, SNORD99,
UCP2, LRRC61, CCRL2, KYNU, ETFB, PGBD3, F13A1, SACK1A, TRIM8, LAIR2, IGDCC4, OSBPL1A, ALDH2, NARS1, SNORD65, SLC2A6, NCAPD2, CTSS, RHOD, SH3KBP1, SLC27A1, CBLB, STAT1, CNGA1, CALB2,
RSAD2, SSH3, REPS2, CYP1B1, USP9X, LRFN4, SNORD31, LEF1, BIK, TMEM71, MOCS1, PHYH, AP1S2, FAM117B, FECH, ADAMTSL2, PRDM8, OR2A9P, TTC39C, TROAP, LOC654433, PPL, PPME1, UTP14A, SLC66A2,
FERMT2, GNG2, HLA-F, HLA-DRB6, GRAMD4, MSRB3, NGFR, NOP2, LETM2, IGSF3, TMEM158, SHISA2, CYB5A, DNASE2, FAT1, FHL2, STMN3, BTN3A2, TNFSF18, CLIP4, PCSK1N, DDIT3, TAP1, TXNL1, SNORD30,
FAM24B, COL4A5, HLA-H, IKBKE, NSMAF, FOXM1, PRIM1, CD74, QPRT, TPD52L1, TNFAIP2, CELSR2, FAM3C, SLC25A23, ME1, ASIC1, MYL6B, CMTM7, RPS26P11, NSMF, PELI3, PSD4, RGS7, NES, CTDSPL,
SNORA61, GIMAP8, FZD7, MFSD6, EDNRA, ZNF512, ESPL1, RHBDF2, PA2G4, CXCL1, SLC44A1, FTH1, TSC22D1, CDC42EP5, PHLDA3, ITGA10, MGAT4A, ELK1, MIR503HG, FSCN1, CCDC77, WT1, TAPBP, HDHD5, TACSTD2,
RAC2, H2BC5, PRKCD, ANXA4, PTGS2, SNORD52, PDK3, LOC401431, H2AC18, LMBRD1, MCOLN3, CLDND2, RRAGD, GNG11, LPL, ITGA6, ACCS, RIPK4, SNTB1, NECAP1, MAL2, FCMR, IFIT2, GPN1, CTSL,
GADD45B, FBXW4, PTMS, GET1, PAWR, EPHA4, PLPP3, S100A4, SLC39A10, CNDP2, SLC2A4RG, DUS3L, IL1RAPL1, UBR4, PPP1R3F, FGD1, MDP1, SYTL2, PRKCZ, JARID2, CYBRD1, GMCL1, LAPTM5, UNC50, CNN2,
CSPG4, RGL1, CSF2, GPSM3, OCRL, CCDC92, IL1R1, LGALS12, ADAMTS6, RBBP7, ABCC3, SLC31A2, SAA4, RAD51AP1, ATP6V0E2, GPRC5A, DYM, LRFN3, DBNDD1, UCN2, FPR1, IFI27, SAA2, MTDH, VPS26C,
PEX11B, MAMLD1, ABHD14B, LPAR2, ME3, ECHDC2, PNMA8A, GMPR, AGBL5, STX1A, TBL1X, SACK1H, DNAJC22, ENO2, PLAAT1, FAM171A1, METTL1, VEGFB, LPXN, IDH1, LITAF, GPER1, GPR87, LYN, IL10RB,
NAGLU, CD9, MBD6, EMD, AP1M2, FLNA, ASS1, ST3GAL5, STRADB, PMAIP1, CTSF, NABP2, PRDX4, UBA1, PI16, RIMS3, SLC4A11, CYGB, CHPF, NOTCH1, EVA1A, TUBAL3, ECSCR, SNORD83B, ANKLE2
